LJP006 LNCAP 24H-KIN001-043-10
Homo sapiens, Enrichr library LINCS L1000 Chem Pert

Set type: genes differentially expressed after treatment with a drug or compound
Resource: https://clue.io/

Up-regulated or higher (157):
ABHD4 AHCYL1 AIF1 AKR1C1 AKR1C2 AKR1C3 ALDH3A2 ALDOB ANXA1 ARHGEF2 ARHGEF3 ASAH1 ATF4 BHLHE40 BHLHE41 BLVRB C1QB C3 C5AR1 CANX CARS1 CCND2 CD163 CDKN1A CEBPB
CEMIP CEMIP2 CFB CHAC1 CLIC5 CLU CPD CTH CTSB CYBB CYTIP DDIT3 DDIT4 DEFB1 DHCR24 DHCR7 DNAJB9 DUSP22 EDEM1 EGF EMX2 ENC1 EPAS1 EPHX1 F13A1
FAS FGF9 FGG FKBP11 FNDC3B FOLR1 FTH1 GADD45A GFPT1 GNPDA1 GPNMB GPR137B H2AC6 HBB HBD HMGCS1 HMOX1 HOPX HSPA13 HSPA5 HSPB8 HYOU1 IFI27 IGFBP3 IL32
INHBE INSIG1 LCN2 LDLR LGALS8 LMO4 LY96 LYPD1 MAN1A1 MANF MFAP5 MIR22HG MS4A4A MSLN MSMO1 MUC16 NEU1 NMRK1 NPC2 NPY1R NUCB2 OLFML3 P4HB PAWR PDGFC
PDZK1IP1 PGM1 PLAAT3 PTGIS PXDN RBP1 RGCC RNASE1 RRAGC RUNX3 S100A12 S100A9 SARS1 SCD SCNN1A SEL1L SEL1L3 SERPINA1 SFTPB SFTPC SFTPD SH3YL1 SLC12A8 SLC16A7 SLC30A1
SLC34A2 SLC39A8 SLC7A11 SLC7A7 SLPI SPP1 SQSTM1 STX3 SULT1A1 TARS1 TDO2 TES TFRC TIPARP TLE1 TLR4 TMEM45A TPBG TPST2 TTC3 TWF2 UFM1 VEGFA VSIG4 WARS1
WFS1 WIPI1 WT1 YARS1 YBX3 ZBED2 ZFP36L1

Down-regulated or lower (137):
GINS1, NDC80, KLK2, HOXC6, PKIA, SNAP25, RPL39L, PCLAF, DDAH1, EXOSC9, AGR2, PRC1, CDK1, ASF1B, TFPI2, NEK2, DTL, NREP, TARP, PCNA, UBE2C, SELENOW, GAL, CRYBG1, YWHAH,
PRKCD, FRZB, TMPO, TSPAN13, TTK, MYC, SMC2, MYBL2, TFAP2B, NUSAP1, MARCKSL1, DLGAP5, HMGB2, MCM10, H4C3, CCNE2, MCM4, SKIC8, DUT, MSH2, FUS, CENPN, ATP1B1, CDC45, TMSB15A,
PLK1, SPDEF, EMP2, MCM5, CAMK2N1, CDCA4, ZWILCH, TFF3, KIF20A, TPD52, MAD2L1, IKZF1, TRMT5, MYO6, RFC3, CDKN2C, DHFR, RNASEH2A, SMS, CBX5, TCF4, H2AZ2, POLE2, IDH2, ETV1,
DDX3Y, NCAPD3, STMN2, RAD51AP1, HACD3, KIF18B, H2AX, ECT2, TUSC3, PLCB4, KIF11, MPC2, PRAME, H1-10, AZGP1, STMN1, TYMS, RPA2, SOX4, ZMIZ1, FEN1, MCM2, TOP2A, HSPA2, MCM6,
MELK, ZWINT, LMNB1, SYNM, NUP93, CENPU, FOLH1, CCNA2, APOD, SFRP1, BIRC5, KLK3, PBK, TK1, FANCI, ANK3, MCM7, LIG1, TRIP13, PTMA, DCK, APOBEC3B, TSPO, TPGS2, GATA3,
RRM2, GINS2, TXNIP, NETO2, CDK2, RRM1, SMC4, ATAD2, IGF1R, TUBB2A, PRIM1, TPX2
